Organism: Mus musculus
Source: Enrichr library SysMyo Muscle Gene Sets
Set type: genes differentially expressed in disease samples or models against controls
Resource: http://sys-myo.rhcloud.com/

Down-regulated or lower (82):
Aamp, Arf5, Arhgap4, Arhgdia, Atp1b2, Atp5mj, Ccnk, Cdh5, Cirbp, Cox8a, Csdc2, Ctdsp1, Cxxc5, Dctn1, Dkk3, Dmpk, Dnajb12, E230013L22Rik, Epn1, Fam131a, Flywch1, Fmod, Fxr2, Fzd2, Gata4,
Gga1, Gigyf1, Gtpbp2, Gtpbp6, Hsbp1l1, Hspg2, Igfbp7, Inafm1, Inpp5j, Itga5, Bri3, Jup, Kcnk3, Klhdc3, Ldhb, Lmcd1, Lrrc3b, Ltbp4, Ltbr, Med25, Mgat4b, Mical1, Mlycd, Mybphl, Myl4,
Myl7, Nfe2l1, Nfic, Notch3, Npepl1, Nppa, Npr1, Nrtn, Parvb, Pbxip1, Plbd2, Ppp6r1, Prr12, Ptov1, Ptpn9, Tns1, Pygm, Rgp1, Selenbp1, Selenow, Slc2a8, Sln, Spock2, Thra, Tmem163,
Tmem176b, Tmem259, Tmem63b, Ubl7, Ubxn1, Ypel3, Zfp395

Set: MGS1296 Murine heart ketogenic diet v WT GSE21368
Study: GSE21368
